Organism: Homo sapiens
Source: Enrichr library RNAseq Automatic GEO Signatures Human
Set type: genes differentially expressed between conditions of a GEO RNA-seq study

Up-regulated or higher (249):
AOX1, DUSP1, MOB3A, BAZ2A, CADM3, HSD17B2, BAG6, ADM2, CREBBP, ZIC5, SH3RF3, SRC, SDC3, GPT2, SLC9A1, TUBE1, UBR4, ARID1A, HDAC4, MED12, PHGDH, PITX1, EHD2, ZMYND8, BRD4,
JUN, ADGRE5, MTSS2, UBE2O, SAMSN1, BRD3, ZFHX3, ANGPTL4, CLUH, GARS1, TLN1, ZNF598, BCOR, INTS1, ADAMTSL4, ZNF609, QSOX2, PPDPF, SNAI2, BHLHE40, ITGA5, SMG7, WDR18, ITPR3, VGF,
FLNA, ZNF75A, ZFP36L2, CDKN1C, USP21, LOXL2, ZFP36, RHOB, MTRNR2L8, MT2A, HPCAL1, RIN3, GTF2IRD1, IQCN, PIGT, SIAH2, HGS, PLXNA2, IGSF9B, MAP3K6, TJAP1, OLAH, ARHGAP17, BCL9L, EGR3,
POLR1A, ARHGEF2, TSPAN7, TBL3, NOTCH3, PDLIM7, CHERP, SPRY4, URB1, ADAM12, ZMIZ1, R3HDM2, PPP1R10, LRP5, PID1, POSTN, CARS1, SELENOW, SETD1B, NFIX, TNS1, RFX1, RIPOR1, SESN2, CDC42EP1,
NCOR2, KLF7, ZHX3, KIF21B, DLC1, CYP26B1, CAMTA2, EP300, COPS8, PRAF2, MIDEAS, ZXDC, INSYN2B, SLC4A2, ZNF275, PRDM2, RARA, CEBPB, LINC02693, FOXC2, MAP4, NAV1, WDFY2, STC2, MYC,
FOS, TNS4, MIDN, CTDNEP1, TANC2, RNF44, IGF2BP2, SRRM2, NPRL3, GSG1L, COL6A3, SLC35F6, CH507-42P11.8, KMT2A, CHAMP1, HBEGF, FOSL1, FBXL16, FEZF2, ENG, KLF15, HS3ST3A1, XBP1, ANKRD11, SLC7A11,
LMF2, ANPEP, RP11-495P10.9, MT1X, ABCC1, GSK3A, SKOR2, AHDC1, G6PD, ABLIM3, EPS15L1, ECM2, EGR1, CAPRIN2, CPSF1, FRMD3, CES1, PLPPR2, KLHL29, TENM4, LTBP1, ITPRIP, MTRNR2L6, ASNS, PCK2,
KMT2B, PXK, SERPINE1, GSE1, SRCAP, FGFRL1, HIPK2, RP11-206L10.2, VEGFA, TMEM268, CHAC1, IL13RA2, LAMA4, UQCRFS1P1, GRB10, BCL3, ENTREP3, SEMA4B, PTPRS, RTEL1, NECTIN1, RPRD2, IFRD1, PHF12, SLC6A8,
SYNE3, UNC5B, ZFP36L1, SPEN, EP400, NAV2, S1PR3, INSC, SKI, ALDH1L2, NFIC, ATP2B4, SMG9, VLDLR, FOSL2, SMOX, TREM1, ATXN2L, RAPH1, C5AR2, EPN1, ZNF777, ANK2, CDC25B, PLEC,
NCOA6, RAI1, POLRMT, FOXP4, PPARD, MTRNR2L12, ASAP1, KLHDC4, KMT2D, ZBED3, KCNQ3, ELK3, ADGRE2, EPAS1, TRRAP, PRAG1, FGFR1, MLLT1, IGF1R, TNRC18, BAHCC1, HR, RREB1, EIF1

Down-regulated or lower (250):
OAT, CYRIA, FGFBP1, ACAT2, TRAFD1, IL1RN, GGPS1, EBP, BCAP29, MFSD1, RAB11FIP1, SNN, SLC41A2, TCEAL8, CXADR, CAPN8, GNAI3, NAB1, ARHGEF37, CIDEB, SAMD9, ITGB8, PARD6B, ELOVL4, TLCD4,
RHOV, FAM3C, CNN3, GJB4, TMPRSS13, INPP4B, TLR1, ANXA1, LRATD1, TMC5, BORCS7, ARAP2, TPMT, TNFSF9, CCNG1, B4GALNT3, DENND1C, MMAB, ATP8A1, HNRNPH2, MSMO1, FDFT1, TACSTD2, PATJ, SCD,
LIPA, PLS3, VSNL1, SDR16C5, PEX13, C1orf210, SLC1A3, HSPA1A, SERPINB2, KRT23, TMEM125, GATM, EHF, CTNNB1, ARHGAP18, BICC1, EMP2, IL18, IDI1, DLG3, MAMDC2, MVD, KRT15, NEDD9, PSTPIP2,
EXOC6, ERLEC1, LGALS9B, PDCL, IDH1, KRT8, MVK, ABRACL, NWD1, GRAMD2B, SYNM, ARFIP1, ATP6V1G1, AP1M2, INSIG1, LIPH, MBP, SYTL2, LPCAT2, VAV3, COXFA4L3, STAC, PDP1, C11orf52, KLK7,
FRY, TSPAN1, OPN3, LGR4, CORO2A, LMO7, SC5D, ELMOD2, SERTAD4, CD24, TM9SF2, ZNF845, CYB5B, RNF145, SLC71A1, SPTSSB, STEAP4, LLGL2, CYP51A1, ENDOD1, MYL12A, VPS50, ZNF365, SAV1, SCEL,
FBXO33, ELOVL7, RNF141, TMPRSS4, HSD17B7, SERPINB13, MYLIP, TCEAL9, PTHLH, CETN2, RP11-598P20.5, ANXA3, DNAJB9, ANK3, BSPRY, TOB1, KCNS3, PLEKHF2, F11R, TC2N, A2ML1, NEK7, MACC1, CLDN8, NR1D2,
TBK1, CXXC5, PADI2, RAB11A, PGM3, TOPORS, PRDX5, SLC4A11, EPCAM, DBI, AGR2, OXR1, ASB9, FDPS, STARD4, PRKAR1A, C1orf21, GLCE, SOWAHB, ITGB6, RPS29, PTPRR, TMSB4X, CROT, CTSV,
ATL1, PEX2, CMTM6, ABHD3, CLDN4, TJP3, HEBP2, KYAT3, CREBL2, MYO5B, DNAJC25-GNG10, PRR15L, SPTLC2, ACLY, ARPC5, ADGRF1, ATP1B1, ATP6V1H, AZGP1, ATP9A, FAABTP, CLDN1, GPRC5A, TSTD1, BLZF1,
KRT16, ICA1, RP11-408P14.1, AIF1L, EIF4A2, PADI3, COMMD6, LSS, ATF3, VTCN1, SAMD12, ARHGDIB, RAB11FIP4, HMGCS1, H3C6, NAT1, CD9, NDFIP2, MMP13, ARHGEF38, DYNLT3, OCLN, SRP54, PPIC, ATP8B1,
VILL, KPNA7, TMBIM4, DAAM1, CTDSPL, STS, SPINT2, BTBD3, SORT1, SMPDL3B, DSC2, RNF152, TRAM1, MAGT1, TM4SF1, FXYD3, YIPF5, SUDS3, ELF3, ZDHHC20, CDC42, ATP6V1A, NIPSNAP3A, HMGCR, HMGB3

Gene list: Selective Non-Coding Rnas Model GSE98393 4
Study: GSE98393
